Organism: Homo sapiens
Source: Harmonizome dataset LINCS L1000 CMAP Chemical Perturbation Consensus Signatures
Set type: small molecule perturbation
Association: gene-small molecule associations by differential expression of gene following small molecule perturbation
Measurement: gene expression by L1000 assay

Increased expression (242):
H2AX, HMBS, LINC00339, VPS11, RERGL, CHST12, GCLC, IL2RB, SLC4A1, NUP133, MDH2, MNDA, GALE, LRRC14, HMGB1, GMPR2, DPM3, SPTA1, UROD, RSRC1, LDHB, SIRAL2, ZFP64, GDF15, ALDH3A2,
INCENP, RIC8A, DRAP1, CXCL5, DNAAF5, KLRD1, IFNA10, RECQL4, CXCL3, TSPOAP1, GPR18, ASMTL, IRF6, HBD, NUP155, GRK3, SSH3, ABCB6, ITGAX, RAG1, MMP1, IFNB1, POLR1D, GNAZ, PTGDR,
BCL7B, CCDC81, CSF3R, C5AR1, COPS7B, LDHC, MAN2A2, PRUNE1, ECSIT, POMGNT1, CPNE1, TRAPPC9, MMP27, TPM1, GPR6, RABL3, SDC1, MCM7, PPIE, ISL1, IL1RN, KRAS, ARIH2, RPS28, RFPL2,
SIGLEC15, NME1, CD244, KEL, POLR2L, INTS6, CAPN1, AHSP, ARHGAP1, KLF1, CCL4, LDLRAD4, SERPINE2, PRF1, EPB42, REXO2, RABGGTA, KLF2, REEP2, CSN1S1, MAGED1, CNGB3, EPHA2, KCNJ16, GATA2,
CCNB2, RELN, SKP2, ITM2B, ATP5MG, VDAC3, GSS, CCNB1IP1, PKIG, CDC16, ALAS2, SLC25A6, VRK1, NTS, FPR1, ZIC4, GRM5, CYP7B1, ST8SIA3, CFAP69, CUL5, DUSP4, BCL11A, ATP5MF, CDK8,
MYO1F, WIPI2, SMARCD3, ULBP1, PLN, SP4, ZNF257, CDC34, HINFP, PTDSS2, BBX, C11orf21, CPSF1, FOXN2, CCDC30, GTF2IRD1, POLD2, TRIT1, ZNF148, H1-0, TRIM58, GFOD3P, DNAJC11, LMAN1L, PAX8,
DCLK1, ZNF710, LRRC47, CARS2, LINC00652, WDR70, DDX4, TSKS, PYCR1, GP1BA, RBL2, RARB, KCTD14, S100A8, BCS1L, CX3CR1, UBOX5, P4HA2, GGA1, REG3A, INTS11, PCP4, MEFV, COPS7A, TFAM,
PGAP2, ATG2A, KIAA0930, TECTA, TMEM209, KCNE4, VAV3, ASIC1, EI24, TEX41, C1orf105, STOML2, STAG3L4, MYOD1, ADM, MALT1, DPAGT1, GOLGA8A, MUL1, ZCWPW1, REG1A, COPZ1, LYN, MYCL, CDK2AP1,
MDM2, OR7C1, TBX21, HHIPL2, TCP10L, KCNJ15, IL1B, PSMA4, APBA2, AURKA, RPA1, PIK3CG, MYT1, ZNF34, WSB1, RHCE, KIT, NDRG3, BARX1, RBM38, NAA50, CD300A, CXCR3, CILP, CHD8,
F7, DYNLL1, DYNC1I1, TMEM248, DPF2, PRLR, MTF2, GM2A, MACROH2A1, AKR1B1, KLHL21, TNF, PRSS23, DYNLRB1, ZBTB44, DEXI, ERMP1

Decreased expression (251):
TNFAIP1, RPS23, CYB5R2, MBTPS1, SLC26A2, STX2, ENPP2, AP3B1, RAB21, ERC2, FRYL, TM2D3, RBM34, F8, GDPD2, CHST3, CDK2, ARID5B, RPS10, ARID4B, USP6NL, DMXL1, TESK1, PLXNA3, POGK,
RPS18, MAN2A1, FEZ2, IL17RC, RPL7A, ARHGEF3, YIF1B, TNFRSF4, LIG3, MCCC2, RORB, HNRNPAB, LMO1, RANBP2, PEX2, ITSN1, ABCA6, SSTR2, TAB2, FTO, ZNF614, FLVCR2, FBP1, MYO1D, CHRNA6,
HPGD, IL10, WDR7, PMVK, RPS15, LPO, ITPKB, VCPKMT, PGAP1, FMR1, DST, NAT2, SAMD4B, MELTF, YTHDC2, MDFIC, NACA, TRAPPC10, RPLP0, MPDZ, TAF6L, RPL6, NVL, GSTA1, PRG4,
P2RX4, SEPTIN8, TSPAN3, DCAF6, CFDP1, PSMD7, GPR173, PIP4K2B, TET3, CRYGC, RIOK2, SOX5, H2AZ2, TDP1, UFC1, SLC6A7, SLC6A2, UBE3B, SLC39A8, TMEFF1, SERPINA6, FER, ATXN3, ITFG1, NCALD,
CRTC1, CLIC2, SLC33A1, IL21R, RAB3GAP2, STAG1, FGF18, HMGCS2, DAP, FANCE, PIEZO2, PCDHA9, ATF7IP2, PALMD, HSPBAP1, NAALAD2, AVPR1A, DOCK10, RPL32, CYB561, QKI, TCP11L1, ITPRID2, ITSN2, NAGK,
TOX, C1QL1, SMARCC1, WNT10B, CHD9, TREML2, PAGE1, RPL23A, TSHZ2, RPL31, SYNE2, PRPS1, DHX58, HAPLN1, RNASEH1, FOXD2, ALDH7A1, JPT2, DDAH2, SEM1, BTNL3, HIVEP1, ERAP1, PDS5A, CDK20,
DDX5, ARMCX3, SDF2, STAT3, MATR3, ADK, PCDHA5, TMEM164, THRB, CCDC93, PTPN14, TLR6, ANKRD40CL, ALPP, PLEKHH3, NCBP1, ELOVL4, RAB35, SH3BP5, PRDM13, SHANK1, MEF2A, WLS, SEC63, GUCY2C,
CHD1, ACADS, FAM20B, ISCU, CAB39, PSMD10, DPYSL2, COL11A2, CST5, CDSN, CCL1, LPCAT3, PAPSS2, CDCA4, ZNF428, NPPC, MCPH1, ICAM1, TH, ZNF573, CCDC134, MBL1P, AMH, CRYBG1, TRAF4,
PAIP2B, SREBF1, ABCG1, COL2A1, SLC7A6, HERC2P3, VAMP7, DOCK1, CRIP2, PAM, PSMB8, ADAM15, DNAJA1, SLC13A2, EMD, KDELR3, MTR, GRB10, ZDHHC17, IBA57, NPR3, SAP30L, GUCA2A, HNRNPH3, ISOC1,
ACSL1, AGGF1, ST8SIA2, PRDM4, SLC10A3, RPL41, BEGAIN, TMPRSS2, FAM222B, ATF6, TAC3, SLC4A1AP, ARTN, PTPN21, PDE6A, TRAF1, SUPT6H, FBXW2, TRPM6, DHTKD1, SLC19A3, VAV2, SEC61A2, NOS3, HSP90B1,
BTNL8

Gene set: BRD-K61691014
